Gene list: BRD-K84593875
Species: Homo sapiens
Database: Harmonizome dataset LINCS L1000 CMAP Chemical Perturbation Consensus Signatures
Set type: small molecule perturbation
Association: gene-small molecule associations by differential expression of gene following small molecule perturbation
Measurement: gene expression by L1000 assay

Increased expression (165):
PLK2, DUSP5, TGFB1I1, TRIO, SPRY4, FOSL1, FUBP3, FSTL1, PHLDA1, CDH4, AKT3, LOXL2, AXL, TLE1, REXO2, SCARF1, PDGFA, GLS, CRIM1, TNFAIP2, SPRED2, ALDH1A3, RTN4, ADGRF5, ATP11B,
SYNJ2, CAPRIN2, IL1A, TRIB2, NARS1, SKIC3, AGPAT5, DOCK5, TPM1, VAMP2, DUSP6, ITGA4, ZBTB7A, THSD4, OLFML2A, RAI14, PPP4R1, EPHA2, GTPBP4, KLF7, S100A6, NAMPT, PLAT, RNF44, CSN2,
MSN, GNA11, NFATC1, VCL, ARHGAP29, POMGNT1, CUTA, MFHAS1, CSNK1G2, CST4, SH3BP4, TMEM204, ZMIZ1, FOSL2, CDC42BPA, CARD10, ANKRD11, PRKCQ, SOS2, SFN, EFHD2, KRT38, EFNB2, VPS37B, ZBTB24,
INAVA, DVL1, CDH1, TIMP3, ZBED2, IGF1R, PXN, SVIL, CAVIN3, KLF13, GRSF1, RAP2B, DUSP7, ADAM8, ADGRE2, GSDME, CDC42EP3, MACF1, SLC16A2, ARAP3, CDC42EP1, FJX1, DOCK9, PUM3, DPYD,
COL4A1, IER5, COL6A2, ITGA3, HK1, RBM8A, KDR, PTP4A2, KCNJ1, KCTD3, RBPMS, GNG12, ACSS3, CD93, SAMD4A, PLXNA1, PXDN, COL6A1, JCAD, JRKL, TMEM184B, SLC25A13, EGR1, NECTIN3, DNAJB2,
PRKCI, CST1, ITM2B, ITPR3, TRIB3, LTBR, AGRN, INPP4B, ARMCX2, WDR45, SPATS2L, STS, PICALM, FLT1, ARHGEF12, CHST15, ARF6, IL1B, ESRRG, RIC3, AGL, CCDC82, SLC35F2, GJB3, SLC20A1,
BTBD2, ELK3, LCK, KLF2, SMYD2, AMOTL2, SMURF2, IRF6, LCT, HOMER3, IGF2BP2, FOXO3, MCAM, PPM1B, SPRY1

Decreased expression (226):
ZBTB14, RPA2, VAPB, LANCL2, ASCC1, NDUFS3, MKI67, STMN1, TNNI3, PSMC1, OXSM, PUS3, USP39, SS18L2, BIRC5, PSMC4, TRNAU1AP, ESPL1, B4GAT1, PPIG, CDKN2C, RPL15, DONSON, ABT1, IGFLR1,
SCNM1, LSM1, GID8, SPC25, GPATCH1, CENPA, ZNHIT3, ZFP36L2, PRKAG1, ORC1, PSMD8, DNAJC8, BAZ1B, MTO1, SDHC, NCAPH, FOLR2, EZH2, ZNF16, ASH2L, GTF2E1, SPAG5, EMC3, GEMIN2, ATP6V1F,
ASTE1, NDUFB11, VTI1B, PLA2G2D, CHEK1, COQ3, IRAK4, HOXD10, IFT52, LARP7, TAF12, KLHL7, ATP5PF, SNX11, PSMB3, RPL35A, RPS9, ZBTB39, SNRNP25, SDF2, PFDN5, DCXR, NDUFB2, RPS26, ZNF14,
CYP4F12, NUDT1, RPL14, MTCH2, CBX8, ZNF35, USP16, DCLRE1B, OLFM1, KIF18A, PGR, PSMD4, SLC35A1, FKBPL, DLGAP1, PHEX, EIF3K, LSM3, CSK, GSTM3, ARL3, VAMP5, PIK3R3, TYW1, MYBPC3,
GCHFR, MYBL2, NXF2, AQP1, CHCHD2, HOXD11, PLK1, POP4, CDKAL1, NCBP2, SNX2, TPX2, GFUS, TOMM22, CENPN, EIF4A3, PDCD1, APMAP, ARNT, BLMH, DCTN3, EFNA3, PEX2, SNF8, CEP131,
KATNA1, POLR2D, ID2, CDCA4, PRDM13, RNF7, ZNF821, TMEM168, NSF, CHAF1B, TRAPPC2L, SMARCE1, DPY19L1P1, SPP1, BNIP1, CDC25A, BMP7, DIRAS3, WDR62, THAP1, SIVA1, LIN7B, DUSP14, ITGAE, CS,
ADRB3, GALNT12, RETREG1, PEX11B, ZSCAN12, TBC1D2B, MRAS, VIPR2, CFAP20, NDC1, TBP, COXFA4, IP6K2, RWDD2A, HOXC11, MTMR4, CA3, COG4, MXD3, KANSL2, ZKSCAN4, HNRNPF, H2AC25, UBE2D4, RETSAT,
ZCCHC10, TINF2, SOD1, DLL3, TDP1, PDCD2, COASY, KIF23, FUBP1, PPIH, CDCA8, ZNF552, ELSPBP1, MRS2, LMAN2, FAM32A, MPC2, APOL2, ING2, TMEM70, DPF1, MAGEL2, MAGEA10, BPNT2, SZRD1,
TM2D1, ZSCAN31, EIF1B, GPNMB, DCTN2, MAD2L1BP, SLC18A2, NDUFA2, PHKG2, CYP20A1, PEX12, PSMD3, IL16, ASNSD1, TGM5, WDR25, IBSP, ASF1B, ETFB, NDUFB7, MED28, AURKB, GGNBP2, NDUFAB1, GLMN,
ALDOC
